CPC006 A673 6H-prostaglandin a1-1.0
Homo sapiens, Enrichr library LINCS L1000 Chem Pert

Set type: genes differentially expressed after treatment with a drug or compound
Resource: https://clue.io/

Up-regulated or higher (83):
IGLL1, GNRHR, PPFIBP2, KCNJ13, ETF1, OSBPL7, SLC27A3, HAVCR1, ID3, PAFAH1B1, USP6NL, ADA, CTSE, PRPF4, KCNJ14, IL13RA1, DTNA, CTSL, DRAM1, H2BC8, ITGA2, IFT74, INF2, KARS1, LDLRAP1,
ITPK1, COCH, IGHMBP2, PARM1, INO80B, CPNE3, SEC23A, PWP1, TIMM9, PAX8, DPF2, IL16, ACSF2, FAS, OGFRL1, OR7C1, JAK3, ID4, RRP1B, ITM2B, KPNB1, SRCAP, NPR1, NASP, LOXL1,
CCP110, ANXA11, KCNJ12, ARHGAP12, ITGA1, AURKA, KAZN, NUP210, DBP, MS4A12, TBC1D1, ZNF365, PYGL, CMPK1, LOX, L1TD1, BAX, PPIA, L1CAM, MVB12B, ATN1, TGM2, CD84, ITGA5, LIMCH1,
IL17RC, GPRASP3, HESX1, PSMB5, TM4SF1, MBNL1, XK, HTR5A

Down-regulated or lower (75):
- ABCA5 (ATP binding cassette subfamily A member 5)
- ABCF3 (ATP binding cassette subfamily F member 3)
- ACOX1 (acyl-CoA oxidase 1)
- ADRB3 (adrenoceptor beta 3)
- AKR1C1 (aldo-keto reductase family 1 member C1)
- ANKRA2 (ankyrin repeat family A member 2)
- AP1S1 (adaptor related protein complex 1 subunit sigma 1)
- AP3S2 (adaptor related protein complex 3 subunit sigma 2)
- APEH (acylaminoacyl-peptide hydrolase)
- APOA1 (apolipoprotein A1)
- APOE (apolipoprotein E)
- ATP6V0A2 (ATPase H+ transporting V0 subunit a2)
- ATXN2L (ataxin 2 like)
- BHMT2 (betaine--homocysteine S-methyltransferase 2)
- BRCA2 (BRCA2 DNA repair associated)
- BTG3 (BTG anti-proliferation factor 3)
- CAB39 (calcium binding protein 39)
- CCHCR1 (coiled-coil alpha-helical rod protein 1)
- CDKN2A (cyclin dependent kinase inhibitor 2A)
- CDV3 (CDV3 homolog)
- CEP97 (centrosomal protein 97)
- CFLAR (CASP8 and FADD like apoptosis regulator)
- CHRNG (cholinergic receptor nicotinic gamma subunit)
- CIB2 (calcium and integrin binding family member 2)
- COX7C (cytochrome c oxidase subunit 7C)
- CPA2 (carboxypeptidase A2)
- CTTN (cortactin)
- DAXX (death domain associated protein)
- DHRS2 (dehydrogenase/reductase 2)
- DNPH1 (2'-deoxynucleoside 5'-phosphate N-hydrolase 1)
- DPP4 (dipeptidyl peptidase 4)
- DPY19L2P2 (DPY19L2 pseudogene 2)
- DYRK2 (dual specificity tyrosine phosphorylation regulated kinase 2)
- EDA (ectodysplasin A)
- EDA2R (ectodysplasin A2 receptor)
- ENG (endoglin)
- ERBIN (erbb2 interacting protein)
- FAM120A (family with sequence similarity 120 member A)
- FKBP14 (FKBP prolyl isomerase 14)
- FLT1 (fms related receptor tyrosine kinase 1)
- FRMPD1 (FERM and PDZ domain containing 1)
- GUCY1B1 (guanylate cyclase 1 soluble subunit beta 1)
- HADHB (hydroxyacyl-CoA dehydrogenase trifunctional multienzyme complex subunit beta)
- HPCAL4 (hippocalcin like 4)
- KNOP1 (lysine rich nucleolar protein 1)
- NCK1 (NCK adaptor protein 1)
- NPEPL1 (aminopeptidase like 1)
- NPM1 (nucleophosmin 1)
- NRG1 (neuregulin 1)
- PLXNA1 (plexin A1)
- PRX (periaxin)
- RASGRP2 (RAS guanyl releasing protein 2)
- REEP4 (receptor accessory protein 4)
- RFPL2 (ret finger protein like 2)
- RFX1 (regulatory factor X1)
- RPA1 (replication protein A1)
- RPL18 (ribosomal protein L18)
- RREB1 (ras responsive element binding protein 1)
- SERPINB3 (serpin family B member 3)
- SIKE1 (suppressor of IKBKE 1)
- SLC22A1 (solute carrier family 22 member 1)
- SLC38A6 (solute carrier family 38 member 6)
- SLC3A2 (solute carrier family 3 member 2)
- SMC3 (structural maintenance of chromosomes 3)
- SMG7-AS1 (SMG7 antisense RNA 1)
- SMYD3 (SET and MYND domain containing 3)
- SOX11 (SRY-box transcription factor 11)
- SPINK2 (serine peptidase inhibitor Kazal type 2)
- SSTR3 (somatostatin receptor 3)
- STAMBP (STAM binding protein)
- WDR26 (WD repeat domain 26)
- WDR83OS (WD repeat domain 83 opposite strand)
- ZNF814 (zinc finger protein 814)
- ZSCAN18 (zinc finger and SCAN domain containing 18)
- ZSCAN2 (zinc finger and SCAN domain containing 2)
